MCF7 G007-LK 10NM 24H
Homo sapiens, Enrichr library Sciplex Drug Perturbation Signatures 2025

Set type: genes differentially expressed after treatment with a drug or compound
Resource: https://jaspar.elixir.no/

Up-regulated or higher (500):
PSMD6, SULF2, TMEM164, HSPB1, MYOF, MAP4, TUFT1, FBXO28, YWHAZ, SPATS2, FBXO34, VPS13B, MORC3, IQGAP1, SUPT6H, ZNF394, RPS3, ARMC9, RBBP7, LLGL2, CRTC1, EEF2, TPD52, PCLAF, DHX36,
TPST1, SPRED2, ELP2, BLM, TPM4, CNOT10, RBBP8, TMEM63A, SCMH1, HSP90AB1, LRP1B, PLEC, CAPNS1, CTBP2, SEC16A, SAP30BP, RPL29, DMXL2, MYO5C, OCLN, ROBO1, R3HDM2, TFDP1, CHCHD3, IGSF1,
DIS3L2, COPG2, LOC102724023, PNKD, MORF4L2, CAPN8, STRN, NOL10, SCFD1, VWA8, CCNE2, ARFGEF2, FOSL1, WDHD1, ZFHX3, TUFM, COX5B, GPRC5A, MAPKAP1, SDC4, EEIG1, RMND5B, DCBLD2, MCM7, NR4A1,
VIRMA, RAB14, FBXW7, EEF1A2, GPHN, PLCB1, EIF3I, TSC22D2, TOB1, DENND2C, IFT43, GALNT15, TTF2, PLIN3, MRPL41, FGF13, PRKAR1A, DLGAP4, ASTN2, CAPZB, WDR20, KSR2, RPL27, UBE2E2, NT5C2,
PPP6R2, L2HGDH, GOLM2, IER3, PRIM2, GLCE, TBC1D1, CST3, ABR, YWHAE, LMBR1, SNRNP200, SH3D19, PHIP, LPP, HEATR5B, CLDN4, MUC16, NSUN5, NFX1, TTC28, RMND1, TULP3, SMURF1, TFF1,
TPR, PITPNC1, SLC25A25, PDE8A, JUP, RPL35, ATP2C2, MDGA2, RPL18, PIK3CB, KIF13A, COBL, YLPM1, ZXDC, KIF11, CELSR2, SIPA1L1, RPS20, LGALS3, SLC39A9, PSMA4, PTPN3, ZNF791, HNRNPC, RPS9,
PTPRG, ABAT, TATDN1, AVL9, APOD, MARK4, DMWD, PPP1R13B, NVL, ENO1, TNPO3, TBK1, METAP2, MAPT, NCAPG2, MAP4K3, CARM1, ZFP64, IDS, RPS6, SPDEF, SERINC1, MYL6, FHIT, MRPS21,
DCLK1, MB21D2, FXYD3, SHANK2, KLF6, G3BP1, PTPN1, RHPN2, MARCHF7, RPL15, BTAF1, HDGF, RPL31, TSC2, TP53, RPL37, TSG101, MBOAT2, NR4A3, SERPINA3, WDR26, DEK, TMEM120B, GSN, SRRM2,
MSH3, ATAD2, ANXA6, NPM1, GATA3, CUEDC1, TAF15, LOC112694756, SFXN2, TANC1, BABAM2, RPL30, MAP3K14, GAPDH, MICAL3, MEIS1, NR3C1, PRELID1, NUDT19, RPS5, RAD51C, GTF3C1, LARGE1, VEZT, ABTB3,
CANT1, RPS29, ZHX2, SEPTIN9, RSL1D1, JAK1, WASF2, ARF1, SMARCC1, STK40, RNASEH2A, BMPR1A, SIPA1L2, ITGB5, TRIM37, NAV1, RNF168, RPS11, TAOK3, RPS15, CASZ1, UBA52, RPLP1, RPL11, RPL39,
PAFAH1B1, KRT19, RPS14, ABHD2, ITGB4, FBXO21, ACTN1, ZCCHC14, PRR14L, HLA-E, MCFD2, VCL, UBL4A, TCF12, ATP2A3, UBE2E1, KRIT1, CCND1, RPL26, IDH3G, MYCBP2, NLN, BBX, DYNC1H1, ARFGAP1,
EML4, HIP1, MTM1, FAM168A, NDUFS6, BRIP1, ZNF217, RPL13A, HERC1, RPS8, FZR1, REST, ERC2, ATP6V0D1, HIGD2A, CD59, RPL18A, PHF14, EMP2, MRPL13, ZKSCAN1, RPL9, SUSD6, MLLT3, PLEKHB2,
TRIM24, NDUFB11, DAAM1, CUX1, TANGO6, AGO3, MYO1E, PSMD8, UBE3C, CLSTN1, DNAJC8, ACTG1, EPPK1, ILRUN, ERRFI1, CSDE1, RAB20, DROSHA, NECTIN2, MRPL37, TMBIM4, APRT, ACBD3, ARHGAP12, CTNND2,
CAMK1D, CD58, EPB41L1, SGMS1, PCBD2, PRKRIP1, OSBPL10, PTMA, PHACTR4, SMIM14, FAU, RPL12, NCOA4, PPP2R2C, NCOR2, NEBL, SLC8A1, CERCAM, MYO9B, PPP2R5A, ATRNL1, ARID1B, GPATCH2, UNK, RPS25,
MDN1, FAM120B, SDK1, FTL, TRIM33, NEK7, UBE2B, SMAD3, RPL37A, RPS10, TJP2, KPNB1, GAN, AGPAT3, SSR4, MRPS34, PHF12, PTPRJ, SRRM1, GSE1, GBE1, RPL21, SRSF10, MAP3K3, ENSA,
LONRF2, ELOVL6, RPL4, SVIL, MLPH, TTC23, CLPTM1, ATXN3, BAZ1B, BRI3BP, ZMYND8, POLR1A, CHD8, AP2A2, TASOR2, RPL7A, R3HCC1L, COX8A, ATF5, ZNFX1, ELOF1, RPL10A, GREB1, CELSR1, AOPEP,
CDT1, RBM38, RPL19, SCARB1, RABGAP1, RPS21, SET, LARS1, NFATC2IP, PITRM1, TNFRSF10B, LDHD, PSME4, SYCP2, DOCK1, ETF1, IP6K2, CTCF, NRIP1, SEMA3C, CELF1, SPPL2A, ERGIC1, PACS1, SHTN1,
CTTN, TOM1L1, AMBRA1, AHCTF1, COXFA4, ST3GAL1, KIFBP, ARF4, RCOR3, VPS72, HIF1A, RAB11FIP1, EHMT1, RPL28, EZR, RREB1, EVL, SLC16A6, AFF4, GNB2, TANC2, RAB31, OPA3, HID1, DNAAF9,
ANKRD13D, ST3GAL2, TBL1X, AZIN1, PRKCA, RPL36AL, NF1, LRCH1, RPS17, LAMP1, MGRN1, RPS12, KAT6B, ITGA2, SACK1B, SLC35D4, OGDH, XRCC1, POLA1, LSR, GID8, SSR1, ARL15, SCAPER, IRF3,
WWC1, ATP5MC2, FUT8, RPS2, ATOSA, MIDEAS, ELAPOR1, EXD3, EHBP1, MAML3, GNB1, RPSA, RPS18, GCH1, BLTP3B, FTH1, NALF1, CWC27, CDC5L, CPA6, BICD1, RAB3GAP1, TRAPPC12, RACK1, AKAP13

Down-regulated or lower (498):
ABHD12, ABI2, ABL1, ADAM10, ADAM22, ADAR, ADGRG6, ADGRV1, ADIPOR2, AGAP1, AGFG1, AK1, AKAP10, ALDH5A1, AMIGO2, ANKRD11, ANKS1B, ANP32A, ANP32B, AP1G1, AP3M1, APBB2, ARHGAP11B, ARHGAP26, ARHGAP32,
ARID4B, ARIH1, ARL8B, ARPP19, ASCC3, ATP1B3, ATP2B1, ATP8B1, ATRAID, ATXN2, ATXN7, B2M, BACE1, BCL2, BDP1, BICRAL, BIRC6, BMP7, BMPR2, BOD1L1, BPTF, BRWD1, BTBD7, BTRC, CA12,
CA4, CADPS2, CAMK2G, CAMTA1, CARMIL1, CASK, CCDC170, CCN5, CD164, CD46, CDC42, CDK17, CDK19, CDYL, CEACAM5, CENPF, CEP78, CFLAR, CHD1, CHD7, CKAP5, CLDN3, CLINT1, CLIP1, CLSTN2,
CLTC, CMTM6, COPE, CPSF3, CRK, CRYBG1, CSE1L, CSTPP1, CTSD, CXXC5, CYB561, CYRIB, DBI, DCAF7, DCDC2, DCPH1, DDX56, DENND1A, DENND1B, DENR, DERL1, DGKE, DHCR24, DHDDS, DHRS7B,
DHTKD1, DICER1, DIDO1, DIP2B, DLC1, DNAH14, DNAJB12, DNAJB14, DNAJC22, DNMBP, DOP1A, DPP8, DRAM1, DSCAM, DSG2, DSPP, DST, DSTYK, DTNA, DYM, ECE1, ECPAS, EIF2AK2, EIF3B, EIF4G1,
EIF4G2, EPB41L5, EPHA4, EPS15L1, ERBB3, ERBIN, ERMP1, ESR1, EVPL, FAM120C, FAM222B, FASTKD4, FBP1, FBXL18, FGF12, FKBP4, FNBP1, FOXK1, FOXK2, FOXN3, FOXP1, FRS2, FRYL, GALNT1, GALNT3,
GAPVD1, GIPC1, GLYR1, GNA11, GNA12, GNAS, GNGT1, GORASP2, GPATCH8, GPBP1L1, GPC6, GPD2, GPR107, GPR137C, GRB2, GREB1L, GTF3C2, GULP1, H1-10, H2AC6, H2BC5, H3-3B, HACD2, HECTD1, HECW2,
HIPK1, HIPK2, HLTF, HMCN1, HMGB1, HNRNPA2B1, HS3ST3A1, HSD17B4, HSDL2, HSP90AA1, HUWE1, IDH2, IFI27, IFI6, IGF1R, IGFBP5, IL10RB, INO80D, INPP4B, INTS8, IPO9, IREB2, ITPRID2, KAT6A, KDELR2,
KDM3B, KDM6A, KDM7A, KIAA1958, KIF1B, KIF24, KPNA1, KRT18, KRT8, KYNU, LARP1, LATS1, LDLRAD4, LGALS3BP, LHFPL2, LIN52, LIN54, LRCH3, LRIF1, LRIG1, LRP12, LTAP1, LY6E, LYPD6, LYPD6B,
MACF1, MACROD2, MACROH2A1, MAD1L1, MAL2, MALRD1, MBD5, MBTPS1, MCM3AP, MCU, MDM2, MED13L, MEF2A, MGAT4A, MGAT5, MIA2, MICU2, MKI67, MLH3, MMS22L, MPHOSPH8, MPZ, MRPS23, MRPS25, MRTFB,
MSI2, MYBL1, MYH14, MYO5A, MYO5B, MYO6, N4BP3, NAALADL2, NARS2, NBEAL1, NCOA2, NCOA3, NDUFS1, NFAT5, NFE2L1, NFIB, NHP2, NHS, NLK, NPNT, NR2C2, NRCAM, NRDC, NRF1, NRG3,
NRP1, NSD2, NSMCE2, NSUN2, NUP153, P4HB, PABPC1, PALLD, PARD3, PARD3B, PARD6B, PARG, PARPBP, PATJ, PBX1, PBX3, PCED1B, PCSK2, PCYOX1, PDCD11, PDIA6, PDLIM5, PDPR, PDS5A, PEAK1,
PGCKA1, PI4KB, PICALM, PIK3C2A, PIK3C2B, PIK3R1, PIP4K2A, PIP5K1A, PKM, PKP4, PLCB4, PLEKHA6, PLEKHA7, PLOD3, PLXDC2, PLXNA4, PMEPA1, PPM1D, PPM1E, PPP2R3C, PPP2R5E, PREX1, PRKCE, PRKDC, PRKG1,
PRLR, PRPF6, PRR11, PRRC2B, PSMD14, PTGES3, PTPN13, PTPRK, RAB22A, RAD21, RALGPS2, RANBP17, RASAL2, RBM39, RBM47, RBPMS, RC3H1, RDH11, REEP5, REV3L, RGS6, RHOBTB3, RICTOR, RNASE3, RNF114,
RNF13, RNF130, RNF24, RNF43, RPL35A, RPS6KA5, RPS6KB1, RRBP1, RTN4, RTN4RL1, SAP130, SARS2, SASH1, SATB2, SCAI, SCAMP2, SCLT1, SENP5, SETDB1, SF3A3, SFPQ, SH3RF1, SHISA9, SIK2, SIK3,
SIN3A, SKA2, SLC25A2, SLC33A1, SLC35E1, SLC35F5, SLC38A1, SLC38A2, SLC39A11, SLC39A6, SLC52A2, SLC7A2, SLC9A2, SLCO3A1, SMC5, SMYD3, SNRPA, SNX14, SNX24, SNX29, SON, SORT1, SOX4, SP3, SPG7,
SPIRE1, SPPL3, SPTSSB, SREBF2, SSR3, ST8SIA6, STARD13, STC1, STC2, STRBP, STRN3, SURF4, SYAP1, SYNE2, SYTL2, SZRD1, TAF3, TAF7, TBC1D9, TBL1XR1, TENM3, TERF2IP, TET2, TFRC, TGFB2,
TGOLN2, THOC7, TIAL1, TIGAR, TJP1, TKT, TLE3, TMBIM6, TMEM178B, TMEM245, TMEM260, TMEM44, TMEM64, TMX4, TNRC18, TOM1L2, TPI1, TPT1, TRA2A, TRAPPC8, TRIM56, TRIP11, TRMT2B, TRPC1, TRPM7,
TRPS1, TSC22D1, TUBA1B, TUBD1, TULP4, UBAP2, UBE2G1, UBE2K, UBL3, UBR3, UBR5, UBTF, UBXN7, UGGT2, UHRF2, UPF2, USP32, USP34, USP47, USP8, UTP14C, VAC14, VAPB, VKORC1L1, VTA1,
VTI1A, WDR70, WEE1, WWOX, XPOT, XRCC6, ZBTB1, ZC3H14, ZC3H18, ZCCHC10, ZCCHC7, ZDHHC12, ZDHHC20, ZDHHC21, ZDHHC9, ZFAND3, ZNF148, ZNF566, ZNF652, ZNF714, ZRANB2, ZRANB3, ZZZ3
